Organism: Homo sapiens
Source: Harmonizome dataset NIBR DRUG-seq U2OS MoA Box Gene Expression Profiles
Set type: drug perturbation
Association: gene-drug perturbation associations by differential expression of gene following drug perturbation
Measurement: gene expression by RNA-seq

Increased expression (28):
VPS28, GAPDH, SSR4, MRPL40, MYL12B, MVP, ROMO1, LMNA, RPL35A, KRT17, RPS5, NDUFC2, FBXW5, APRT, GSDMD, RPL37, NDUFA9, UBB, MLF2, CALR, APEH, TIMP1, UQCR11, RPL31, COX8A,
BLVRB, TNNI3, EIF5AL1

Decreased expression (12):
- ZNF740 (zinc finger protein 740)
- MTCH1 (mitochondrial carrier 1)
- CALD1 (caldesmon 1)
- MAGED1 (MAGE family member D1)
- YBX1 (Y-box binding protein 1)
- RPS11 (ribosomal protein S11)
- DDX18 (DEAD-box helicase 18)
- ZNF133 (zinc finger protein 133)
- HNRNPD (heterogeneous nuclear ribonucleoprotein D)
- ZWINT (ZW10 interacting kinetochore protein)
- TRIR (telomerase RNA component interacting RNase)
- COTL1 (coactosin like F-actin binding protein 1)

Set: AB-92-LS83_1uM
Dose=1uM, Flurbiprofen targeting SC5D (Novartis, 3394)
Link: https://pubchem.ncbi.nlm.nih.gov/compound/3394
